Gene set: Diphenhydramine_SNU-1
Species: Homo sapiens
Database: Harmonizome dataset Tahoe Therapeutics Tahoe 100M Perturbation Atlas
Description: Diphenhydramine perturbation in SNU-1 cell line (Tahoe Therapeutics)
Set type: drug perturbation
Association: gene-drug perturbation associations by differential expression of gene following drug perturbation
Measurement: gene expression by RNA-seq

Increased expression (100):
PTMA, TMSB4X, HSP90AA1, HSP90B1, HSP90AB1, EEF2, ENO1, RPS8, RBPJ, EZR, GOLGA4, MKI67, HSPD1, SRRM2, TOP2A, PCBP2, ENO2, CENPF, RPS2, TXNIP, RPS6, BNIP3, RPL37A, NPM1, CALM2,
GBE1, ANKRD12, PGK1, SET, RPS3, CRIM1, KTN1, TPM4, RPL26, SMC3, HNRNPA1, RPS12, ITGB1, BNIP3L, ANXA1, PPP3CA, RPL12, PPP1R15A, CITED2, KIF5B, RPL35A, SOX6, EEF1A1, RPL3, HDGF,
B2M, LDHA, ATF4, HNRNPU, TPI1, BRD2, RPL31, TMF1, RACK1, ERRFI1, DNAJC5, HILPDA, CSF1, EVI5, ANKRD36, SMC4, XPO1, EIF4B, POTEF, RPS17, INSIG2, MATR3, RPS19, HJURP, YBX1,
SBF2, FAM13A, ARL4C, DIAPH3, PDE4B, RPLP1, RNMT, ROCK1, EEF1G, GNPDA1, RPL11, AMOTL2, HIVEP2, PRELID2, ANKRD36B, PFN1, CKAP2, SFTPA2, ZNF292, TPR, SRSF11, CD47, RPL7, MYOF, EGLN1

Decreased expression (100):
- PDE4D (phosphodiesterase 4D)
- VCL (vinculin)
- EGFR (epidermal growth factor receptor)
- GAPDH (glyceraldehyde-3-phosphate dehydrogenase)
- FOXP1 (forkhead box P1)
- NFAT5 (nuclear factor of activated T cells 5)
- IMMP2L (inner mitochondrial membrane peptidase subunit 2)
- ENOX1 (ecto-NOX disulfide-thiol exchanger 1)
- ZFAND3 (zinc finger AN1-type containing 3)
- PYGB (glycogen phosphorylase B)
- OSMR (oncostatin M receptor)
- GLI3 (GLI family zinc finger 3)
- CYB5B (cytochrome b5 type B)
- STAT1 (signal transducer and activator of transcription 1)
- ZBTB20 (zinc finger and BTB domain containing 20)
- DOCK3 (dedicator of cytokinesis 3)
- CPED1 (cadherin like and PC-esterase domain containing 1)
- EIF4G3 (eukaryotic translation initiation factor 4 gamma 3)
- ZMYND8 (zinc finger MYND-type containing 8)
- PARP14 (poly(ADP-ribose) polymerase family member 14)
- PARD3 (par-3 family cell polarity regulator)
- RIGI (RNA sensor RIG-I)
- ADNP (activity dependent neuroprotector homeobox)
- HSPA5 (heat shock protein family A (Hsp70) member 5)
- TAS2R14 (taste 2 receptor member 14)
- IARS1 (isoleucyl-tRNA synthetase 1)
- RBMS3 (RNA binding motif single stranded interacting protein 3)
- PRG2 (proteoglycan 2, pro eosinophil major basic protein)
- NFE2L2 (NFE2 like bZIP transcription factor 2)
- ANKRD11 (ankyrin repeat domain 11)
- SLC7A11 (solute carrier family 7 member 11)
- ALDH1A2 (aldehyde dehydrogenase 1 family member A2)
- ANK2 (ankyrin 2)
- TBC1D5 (TBC1 domain family member 5)
- GARS1 (glycyl-tRNA synthetase 1)
- PKM (pyruvate kinase M1/2)
- MLIP (muscular LMNA interacting protein)
- NF1 (neurofibromin 1)
- VPS13B (vacuolar protein sorting 13 homolog B)
- SLC1A3 (solute carrier family 1 member 3)
- NBEA (neurobeachin)
- ANKRD17 (ankyrin repeat domain 17)
- MINDY2 (MINDY lysine 48 deubiquitinase 2)
- SMYD3 (SET and MYND domain containing 3)
- PHF14 (PHD finger protein 14)
- B3GALT1 (beta-1,3-galactosyltransferase 1)
- ERCC6L2 (ERCC excision repair 6 like 2)
- SPIDR (scaffold protein involved in DNA repair)
- CDC42BPA (CDC42 binding protein kinase alpha)
- PARD3B (par-3 family cell polarity regulator beta)
- TSC22D1 (TSC22 domain family member 1)
- UGGT2 (UDP-glucose glycoprotein glucosyltransferase 2)
- LOC112694756 (uncharaterized LOC112694756)
- CUX1 (cut like homeobox 1)
- NT5C2 (5'-nucleotidase, cytosolic II)
- GCNT1 (glucosaminyl (N-acetyl) transferase 1)
- EXOC4 (exocyst complex component 4)
- RTN4 (reticulon 4)
- TCF12 (transcription factor 12)
- GLI2 (GLI family zinc finger 2)
- ANKRD10 (ankyrin repeat domain 10)
- NPAS2 (neuronal PAS domain protein 2)
- STAU2 (staufen double-stranded RNA binding protein 2)
- FHAD1 (forkhead associated phosphopeptide binding domain 1)
- HDLBP (high density lipoprotein binding protein)
- RBM39 (RNA binding motif protein 39)
- ZNF644 (zinc finger protein 644)
- FER (FER tyrosine kinase)
- EXT1 (exostosin glycosyltransferase 1)
- PTPRG (protein tyrosine phosphatase receptor type G)
- PTK2 (protein tyrosine kinase 2)
- PRUNE2 (prune homolog 2 with BCH domain)
- USP34 (ubiquitin specific peptidase 34)
- MYO5C (myosin VC)
- MTAP (methylthioadenosine phosphorylase)
- AHI1 (Abelson helper integration site 1)
- GNB1 (G protein subunit beta 1)
- BBS9 (Bardet-Biedl syndrome 9)
- BCAS3 (BCAS3 microtubule associated cell migration factor)
- HNRNPK (heterogeneous nuclear ribonucleoprotein K)
- CMSS1 (cms1 ribosomal small subunit homolog)
- ZNF438 (zinc finger protein 438)
- TNFRSF11B (TNF receptor superfamily member 11b)
- MTHFD1L (methylenetetrahydrofolate dehydrogenase (NADP+ dependent) 1 like)
- AGPAT3 (1-acylglycerol-3-phosphate O-acyltransferase 3)
- EXOC6B (exocyst complex component 6B)
- DGKH (diacylglycerol kinase eta)
- MKLN1 (muskelin 1)
- HEG1 (heart development protein with EGF like domains 1)
- ADAM10 (ADAM metallopeptidase domain 10)
- COG5 (component of oligomeric golgi complex 5)
- GSK3B (glycogen synthase kinase 3 beta)
- LRRC7 (leucine rich repeat containing 7)
- PKP4 (plakophilin 4)
- WARS1 (tryptophanyl-tRNA synthetase 1)
- MEIS2 (Meis homeobox 2)
- CDK13 (cyclin dependent kinase 13)
- TIAM2 (TIAM Rac1 associated GEF 2)
- AHNAK (AHNAK nucleoprotein)
- BPTF (bromodomain PHD finger transcription factor)
